Organism: Homo sapiens
Source: Harmonizome dataset Tahoe Therapeutics Tahoe 100M Perturbation Atlas
Set type: drug perturbation
Association: gene-drug perturbation associations by differential expression of gene following drug perturbation
Measurement: gene expression by RNA-seq

Increased expression (100):
- SERPINA1 (serpin family A member 1)
- PLCB1 (phospholipase C beta 1)
- SPTBN1 (spectrin beta, non-erythrocytic 1)
- PLOD2 (procollagen-lysine,2-oxoglutarate 5-dioxygenase 2)
- SCD (stearoyl-CoA desaturase)
- HIVEP2 (HIVEP zinc finger 2)
- AGAP1 (ArfGAP with GTPase domain, ankyrin repeat and PH domain 1)
- C3 (complement C3)
- SAMD4A (sterile alpha motif domain containing 4A)
- DSPP (dentin sialophosphoprotein)
- GBE1 (1,4-alpha-glucan branching enzyme 1)
- DST (dystonin)
- PCBP2 (poly(rC) binding protein 2)
- TRIO (trio Rho guanine nucleotide exchange factor)
- RERE (arginine-glutamic acid dipeptide repeats)
- FMNL2 (formin like 2)
- FAM107B (family with sequence similarity 107 member B)
- LRMDA (leucine rich melanocyte differentiation associated)
- ERO1A (endoplasmic reticulum oxidoreductase 1 alpha)
- DTNA (dystrobrevin alpha)
- SERPINE1 (serpin family E member 1)
- MACF1 (microtubule actin crosslinking factor 1)
- SVIL (supervillin)
- AKAP12 (A-kinase anchoring protein 12)
- ATXN1 (ataxin 1)
- SMAD3 (SMAD family member 3)
- FOXP1 (forkhead box P1)
- MYH9 (myosin heavy chain 9)
- TNS1 (tensin 1)
- RALGAPA2 (Ral GTPase activating protein catalytic subunit alpha 2)
- KIF1B (kinesin family member 1B)
- VEGFA (vascular endothelial growth factor A)
- LPP (LIM domain containing preferred translocation partner in lipoma)
- BNIP3 (BCL2 interacting protein 3)
- LDHA (lactate dehydrogenase A)
- PDLIM5 (PDZ and LIM domain 5)
- ERRFI1 (ERBB receptor feedback inhibitor 1)
- TXNRD1 (thioredoxin reductase 1)
- RAD51B (RAD51 paralog B)
- TBC1D22A (TBC1 domain family member 22A)
- UBC (ubiquitin C)
- TBC1D8 (TBC1 domain family member 8)
- IMMP2L (inner mitochondrial membrane peptidase subunit 2)
- CRIM1 (cysteine rich transmembrane BMP regulator 1)
- PLIN2 (perilipin 2)
- AFF1 (ALF transcription elongation factor 1)
- EEF2 (eukaryotic translation elongation factor 2)
- JMJD1C (jumonji domain containing 1C)
- GSE1 (Gse1 coiled-coil protein)
- KIAA1217 (KIAA1217)
- DOCK4 (dedicator of cytokinesis 4)
- KYNU (kynureninase)
- P4HA1 (prolyl 4-hydroxylase subunit alpha 1)
- CCNY (cyclin Y)
- ZFAND3 (zinc finger AN1-type containing 3)
- PKM (pyruvate kinase M1/2)
- ANO6 (anoctamin 6)
- GAPDH (glyceraldehyde-3-phosphate dehydrogenase)
- EPAS1 (endothelial PAS domain protein 1)
- POTEF (POTE ankyrin domain family member F)
- FLNB (filamin B)
- EIF4G3 (eukaryotic translation initiation factor 4 gamma 3)
- IGF2BP2 (insulin like growth factor 2 mRNA binding protein 2)
- WWC2 (WW and C2 domain containing 2)
- ANKRD11 (ankyrin repeat domain 11)
- NEDD4L (NEDD4 like E3 ubiquitin protein ligase)
- AKAP13 (A-kinase anchoring protein 13)
- KDM4C (lysine demethylase 4C)
- ZEB1 (zinc finger E-box binding homeobox 1)
- SUPT3H (SPT3 homolog, SAGA and STAGA complex component)
- MCL1 (MCL1 apoptosis regulator, BCL2 family member)
- MYO5B (myosin VB)
- FN1 (fibronectin 1)
- MSI2 (musashi RNA binding protein 2)
- ERN1 (endoplasmic reticulum to nucleus signaling 1)
- SDC4 (syndecan 4)
- GRB10 (growth factor receptor bound protein 10)
- FAM219A (family with sequence similarity 219 member A)
- RAB10 (RAB10, member RAS oncogene family)
- ASPH (aspartate beta-hydroxylase)
- ESYT2 (extended synaptotagmin 2)
- ACSL5 (acyl-CoA synthetase long chain family member 5)
- MYO1B (myosin IB)
- IGF1R (insulin like growth factor 1 receptor)
- BRD4 (bromodomain containing 4)
- TNS3 (tensin 3)
- CHST15 (carbohydrate sulfotransferase 15)
- GCLC (glutamate-cysteine ligase catalytic subunit)
- GK (glycerol kinase)
- P4HB (prolyl 4-hydroxylase subunit beta)
- CEMIP2 (cell migration inducing hyaluronidase 2)
- RUNX1 (RUNX family transcription factor 1)
- ZNF638 (zinc finger protein 638)
- PDE8A (phosphodiesterase 8A)
- SLC41A2 (solute carrier family 41 member 2)
- ITCH (itchy E3 ubiquitin protein ligase)
- FTH1 (ferritin heavy chain 1)
- ABTB2 (ankyrin repeat and BTB domain containing 2)
- AHNAK (AHNAK nucleoprotein)
- ASAP1 (ArfGAP with SH3 domain, ankyrin repeat and PH domain 1)

Decreased expression (100):
- IGF2 (insulin like growth factor 2)
- APOB (apolipoprotein B)
- TPT1 (tumor protein, translationally-controlled 1)
- GPC3 (glypican 3)
- SLC38A2 (solute carrier family 38 member 2)
- RPL37A (ribosomal protein L37a)
- RPS12 (ribosomal protein S12)
- NKD1 (NKD inhibitor of Wnt signaling pathway 1)
- TM4SF1 (transmembrane 4 L six family member 1)
- TMSB10 (thymosin beta 10)
- A2M (alpha-2-macroglobulin)
- MAML2 (mastermind like transcriptional coactivator 2)
- RPS19 (ribosomal protein S19)
- RPL9 (ribosomal protein L9)
- TRIM26 (tripartite motif containing 26)
- RPL11 (ribosomal protein L11)
- RPS24 (ribosomal protein S24)
- RPL31 (ribosomal protein L31)
- MT2A (metallothionein 2A)
- STAT1 (signal transducer and activator of transcription 1)
- RPL23 (ribosomal protein L23)
- SERPINA3 (serpin family A member 3)
- RPS8 (ribosomal protein S8)
- RPL26 (ribosomal protein L26)
- ROBO1 (roundabout guidance receptor 1)
- ATP1B1 (ATPase Na+/K+ transporting subunit beta 1)
- DDX5 (DEAD-box helicase 5)
- RPS6 (ribosomal protein S6)
- EML4 (EMAP like 4)
- IGFBP1 (insulin like growth factor binding protein 1)
- RPS27A (ribosomal protein S27a)
- PTCHD4 (patched domain containing 4)
- SLC6A14 (solute carrier family 6 member 14)
- RPL35A (ribosomal protein L35a)
- RPS3 (ribosomal protein S3)
- RPS17 (ribosomal protein S17)
- ACSL4 (acyl-CoA synthetase long chain family member 4)
- RPL37 (ribosomal protein L37)
- AMBP (alpha-1-microglobulin/bikunin precursor)
- RACK1 (receptor for activated C kinase 1)
- FBF1 (Fas binding factor 1)
- RPL34 (ribosomal protein L34)
- NPAS2 (neuronal PAS domain protein 2)
- RPL12 (ribosomal protein L12)
- ITPR2 (inositol 1,4,5-trisphosphate receptor type 2)
- IFI6 (interferon alpha inducible protein 6)
- EHBP1 (EH domain binding protein 1)
- RPS21 (ribosomal protein S21)
- MBNL3 (muscleblind like splicing regulator 3)
- CFB (complement factor B)
- RPL36 (ribosomal protein L36)
- PEG3 (paternally expressed 3)
- ABCA1 (ATP binding cassette subfamily A member 1)
- IER3 (immediate early response 3)
- ARL6IP1 (ARL6 interacting reticulophagy regulator 1)
- TIMP1 (TIMP metallopeptidase inhibitor 1)
- RPL18 (ribosomal protein L18)
- IFITM1 (interferon induced transmembrane protein 1)
- NPR2 (natriuretic peptide receptor 2)
- NAP1L1 (nucleosome assembly protein 1 like 1)
- ARL5A (ARF like GTPase 5A)
- RPS13 (ribosomal protein S13)
- HSPD1 (heat shock protein family D (Hsp60) member 1)
- PTMA (prothymosin alpha)
- EGR1 (early growth response 1)
- HSP90B1 (heat shock protein 90 beta family member 1)
- FERMT1 (FERM domain containing kindlin 1)
- RPL30 (ribosomal protein L30)
- RIGI (RNA sensor RIG-I)
- RPLP2 (ribosomal protein lateral stalk subunit P2)
- NCOA7 (nuclear receptor coactivator 7)
- ISG15 (ISG15 ubiquitin like modifier)
- PLAC8 (placenta associated 8)
- DCBLD2 (discoidin, CUB and LCCL domain containing 2)
- AHSG (alpha 2-HS glycoprotein)
- ITGAV (integrin subunit alpha V)
- APOE (apolipoprotein E)
- DOK6 (docking protein 6)
- VCAN (versican)
- GPAM (glycerol-3-phosphate acyltransferase, mitochondrial)
- VPS54 (VPS54 subunit of GARP complex)
- RPL27 (ribosomal protein L27)
- MX2 (MX dynamin like GTPase 2)
- RPL13A (ribosomal protein L13a)
- HSP90AA1 (heat shock protein 90 alpha family class A member 1)
- RPS25 (ribosomal protein S25)
- FTL (ferritin light chain)
- RPL10A (ribosomal protein L10a)
- CALD1 (caldesmon 1)
- DNAJA1 (DnaJ heat shock protein family (Hsp40) member A1)
- SYN3 (synapsin III)
- GCC2 (GRIP and coiled-coil domain containing 2)
- NUCKS1 (nuclear casein kinase and cyclin dependent kinase substrate 1)
- YWHAB (tyrosine 3-monooxygenase/tryptophan 5-monooxygenase activation protein beta)
- GMDS (GDP-mannose 4,6-dehydratase)
- EIF2AK2 (eukaryotic translation initiation factor 2 alpha kinase 2)
- HLF (HLF transcription factor, PAR bZIP family member)
- RPLP0 (ribosomal protein lateral stalk subunit P0)
- LYZ (lysozyme)
- PSMA7 (proteasome 20S subunit alpha 7)

Set: Neratinib (maleate)_HepG2/C3A
Neratinib (maleate) perturbation in HepG2/C3A cell line (Tahoe Therapeutics)
